Organism: Homo sapiens
Source: CM4AI KOLF21J CRISPRi Gene Perturbation Atlas, Harmonizome

Up-regulated genes (236):
ARHGAP36, CGB7, CFHR4, TMEM201, CNTNAP4, WWTR1, IFI16, CASR, OR51A4, WFDC9, ITGA11, SERPINB2, CEL, PGAM2, PRR15L, SLC2A7, C3orf22, CLDN34, FUT1, FOXE3, CYP3A4, RRM2, HORMAD2, DEFB1, MFAP5,
PSORS1C1, MYLK2, ARSB, GSC2, GYS2, PLGLB2, PFDN4, GSDMD, RNPS1, TMEM132D, PHACTR1, SP100, CEBPA, SPDEF, PLAA, ZNF662, FOXC2, SPINK8, PLEKHG7, GFOD2, KCNE2, PCDHGA1, SPMAP2L, FRMPD2, SOX30,
NDUFC2, NTMT2, ROBO4, AJM1, PTGDR2, CPLANE2, FOXL2, BMP3, MT1A, PHOSPHO1, PTX3, SERPINC1, PPBP, ANXA1, BOLL, WIPF2, NHLRC1, BCO2, TMCO5A, PLAC8, RARRES1, MYEOV, TBX1, TNNI2, SMPD1,
NOX1, ANGPTL3, SUCLA2, PGR, FAM90A24, OR2AT4, TMEM204, TBC1D3L, SPDYE6, ZNF341, GRK5, SPATA22, PIRT, PLEKHS1, TBX22, HAO2, CDH10, CYP4F12, AGAP2, GPR26, THEM6, PGBDF, HAMP, OR52A5, MT3,
PTPN7, PRRG3, ZNF12, FGR, APOL6, DMRTC1, RAMP3, ZNF132, LMOD3, PIWIL3, DEFB109B, ALCAM, PKP1, CBFA2T3, NLRC3, VIT, LGR6, DEFB131A, NXPH4, FAM228A, RNASE9, ATP5MGL, AQR, PCDHGB5, ZNF556,
GNGT2, ZFC3H1, PCDHGB4, CFAP65, TAFA3, FOXA2, POU2F2, KCNC2, OR9A4, TRIM55, DYNAP, VSIR, ABCG5, TMEM235, SPINT3, OR2L2, AVPR1A, FAM90A11, GSTZ1, LST1, TMEM272, SEPTIN12, ENTREP1, MDFIC2, CABP7,
IGSF21, ITPRID1, FAM3D, OR51M1, UTS2B, EIF3J, CELF6, SBSN, FATE1, NNAT, TRPV5, AKR1C2, RASGRP3, ABCA4, TECTB, PSCA, FYB1, SQOR, LENEP, SLC44A4, RGCC, MOG, ABHD10, CHEK1, ZBP1,
ADH6, KLRF1, CSNK2A3, SLC6A18, M6PR, CLEC18B, PCDHA9, CPT1C, ELOVL3, SPRR2F, CFAP299, SLC46A2, INSIG1, TMEM100, NPC1, SPNS2, FLYWCH1, ZNF441, SLC52A1, SLC26A1, PTGFR, VSX2, MRC1, RESP18, AQP7,
AGFG2, SH2D6, CACNG3, RNF10, FMO2, SLC39A8, HBD, ZCCHC18, NXF2B, ANXA2R, EMX2, KCNS1, CRH, MAB21L1, NRN1, COX6A2, TEX19, CHIC2, RGS4, ANK1, ATRX, ANGPTL7, CYP2D6, NIT1, EMP1,
PRSS38, SLC2A2, ADAM18, COL6A5, RHOXF2, TLR9, PDYN, DLL4, MMP1, DPRX, SRGN

Silenced gene: CYP51A1
